CPC006 A375 6H-pifithrin- ?-10.0
Homo sapiens, Enrichr library LINCS L1000 Chem Pert

Set type: genes differentially expressed after treatment with a drug or compound
Resource: https://clue.io/

Up-regulated or higher (23):
AMT, AMZ2, AURKA, AURKB, C5, CAMKK2, CCND1, CLCC1, DICER1, FAM234B, HSPH1, HUS1, IGHM, ITGA2B, KCNMA1, LAMB4, LAP3, MLN, PHGDH, PMM2, PTK2B, SYNGR3, WASHC3

Down-regulated or lower (13):
- ADH5 (alcohol dehydrogenase 5 (class III), chi polypeptide)
- ALDOA (aldolase, fructose-bisphosphate A)
- ASPH (aspartate beta-hydroxylase)
- ATXN1 (ataxin 1)
- DHRS12 (dehydrogenase/reductase 12)
- DRD1 (dopamine receptor D1)
- EBP (EBP cholestenol delta-isomerase)
- ERBB2 (erb-b2 receptor tyrosine kinase 2)
- FXYD6 (FXYD domain containing ion transport regulator 6)
- HLA-DMA (major histocompatibility complex, class II, DM alpha)
- NPRL2 (NPR2 like, GATOR1 complex subunit)
- PPIL2 (peptidylprolyl isomerase like 2)
- TACC2 (transforming acidic coiled-coil containing protein 2)
